Gene list: Murine Bcr-Abl Cdk6-Wt Cdk6-Ko GSE156966 1
Species: Mus musculus
Database: Enrichr library RNAseq Automatic GEO Signatures Mouse
Study: GSE156966
Set type: genes differentially expressed between conditions of a GEO RNA-seq study

Up-regulated or higher (250):
6330549D23Rik Tpcn1 Hspa4l Hyi Fam199x Plscr3 Ndor1 Slc38a6 Etfbkmt Ltbp1 Pam Homer1 BC037034 Thap3 Kcnc3 Cul9 Telo2 Mlxip Tmc6 Ddx51 Pja1 Wdr19 Ccdc92 Pick1 Mettl13
Acss1 Slc25a23 Tob1 Asl Gvin-ps4 Cebpg Zdhhc23 Slc39a10 Mpv17 Lef1 Rab3gap1 Intu N4bp2 Clcn2 Trim39 Shisa3 Cabp4 Ptdss2 Sirt4 Tmem120b Wipi2 Fgd4 Prl8a1 Abhd8 Slc12a4
Dcun1d4 Gpr152 Noc4l Pot1a Elmod2 Selenon Zfp329 Gemin5 2210016L21Rik Wdr59 Bcl2l15 Ankle2 Sec24c Iffo1 Map7 Maged2 Slc4a1ap Fhip1b Gpn1 Ap5z1 Bche Mink1 Pla2g6 Slco1a6 Cfap119
Nckap5l Dennd6b Hsph1 Ash1l Por Ankrd13d Stap1 Zbtb40 Pacsin1 Ube4b Rps12l1 Crybg2 Noa1 BC068281 Vps33a Gtf2h2 Unc119b Nfxl1 Kcnmb4 Acads Arl6 Slc6a9 Chek2 Acvr1 Ttll1
Hycc1 Dgkq Nmrk1 Zfp638 Ly6m Plod2 Gm14296 Arhgef4 Ermard Kcnt2 Helq Fzd9 Gm17131 Pik3r5 Nanos1 Gm17132 Paqr7 Coprs Crot Dpp7 Rnase11 Qdpr Gvin-ps3 Mxd4 Gm20656
Noazfp Dtx2 Lap3 5730480H06Rik N4bp2l1 Syt11 Tspyl2 Szt2 Dhodh Mga Ift38 GM21897 Ube2h Lrrc36 Cdkn2a Mtf2 Pigm Tom1l2 Mt1 Cbx7 Cdk7 Rpusd3 Wdfy1 Aacs Iftap
Efcab7 Hcfc2 Psmg3 Ttll4 Zfp692 Usp35 Pax7 Mblac2 Gm42927 Atp10d Rragd Mgst1 Cdk14 Gstt2 Pgam5 Mtcl1 Dzip1 Gm45038 Ceacam2 Me3 Atg2a Uba6 Gpn3 Slc1a5 Zfp94
Zfp989 Dusp7 Lurap1 Phlda1 Kmt2a Atxn2 Zranb2 Tmem161b Tfdp2 Ubxn11 Per3 Myo7a Slc12a9 Tmem60 Ift22 Rcor2 Pgm1 Irf8 Iqce Polk Gpt2 Bag2 Gfod2 Dapk3 Megf10
Gm42785 Hmgn2-ps1 Tlr6 Gm9797 Gm13241 Pank4 Med28 Zfp820 Usp20 Chchd2l2 Sfi1 Rag1 Elfn1 Clk2 Sall2 Trp53bp1 Capsl Rffl Trim56 Armcx1 Fam216a Slc2a8 Gga3 Wdr24 Rps27a-ps3
Pcmtd1 Pmpcb Krit1 Guf1 Rnase9 Castor1 Gm43540 Zfp449 1700109H08Rik Zmym6 Btg2 Tor3a Gm4750 Foxo4 Plcd3 Xk Miga1 Caskin2 Kyat1 Fzd7 Chst3 Tnip2 Rita1 Rundc3b Jmjd8

Down-regulated or lower (250):
2310022B05Rik, 4930523C07Rik, 9930111J21Rik1, Acsbg1, Actn1, Actn4, Acvr1b, Angel1, Ankrd44, Anp32e, Anxa4, Arhgdia, Arhgef6, Arid5a, Arl4c, Arl6ip1, Asap2, Asf1a, Atf5, Atmin, Atp5pb-ps, Aunip, Bak1, BC049352, Bin1,
Brd2, Calm1, Capn2, Casp3, Casp7, Cbx4, Cd180, Cd28, Cd300lf, Cd47, Cd53, Cd82, Cdc42, Cdc6, Cdk6, Cdt1, Cgas, Cish, Clspn, Cntln, Csnk1a1, Cybb, Ddx3x, Ddx5, Dglucy,
Dnmt3b, Dock5, Dtl, Dusp5, Dut, Eef1g, Efhd2, Eif1, Eif2s3x, Eif4g2, Emp1, Emp3, Enthd1, Epc1, Ercc6l, Ezr, Faap20, Fbxo5, Fem1c, Foxc1, Foxred2, Ftl1, Fus, Fxyd5, Galnt1,
Gapdh, Gfod1, Ggta1, Gm10123, Gm10156, Gm10171, Gm10259, Gm11223, Gm12696, Gm12918, Gm13237, Gm13611, Gm13690, Gm13835, Gm14173, Gm20431, Gm2541, Gm26992, Gm5537, Gm6136, Gm6485, Gm6750, Gm7367, Gm9761, Gm9762,
Gnai2, Gopc, Gpm6b, Gpr171, Gpx1, Gtf2b, Gsr, H2-D1, H2ac13, H3f3b, Hemgn, Hmgn2, Hnrnpa3, Hnrnpc, Hnrnpm, Hprt1, Hsp90ab1, Hspa8, Il2ra, Ing5, Ino80c, Irs2, Itgal, Kcnab2, Kdm6a,
Klhl36, Kmo, Kpna2, Lancl2, Laptm5, Lmnb1, Lonrf1, Lrpap1, Ly6a, Macroh2a1, Maml1, Manea, Map4k5, Mcl1, Mcm2, Mcm3, Mcm4, Mcm5, Med16, Mex3c, Mnt, Mgat1, Mpc1-ps, Mpdu1, Msn,
Mtcl2, Mvb12b, Mxd1, Myo1d, Mzb1, Nacc1, Napsa, Ncoa6, Neurl1b, Nfyc, Nono, Npc2, Nphs1, Nr3c1, Nt5dc1, Nusap1, Opn3, Pag1, Pclaf, Pcna, Pdia3, Pdlim1, Pik3ap1, Pip5k1c, Plaur,
Plekha5, Plekho2, Pltp, Pmf1, Ppp1r2-ps4, Prdx1, Prkcq, Prodh, Prr5, Psd3, Ptbp1, Ptgir, Ptpn6, Raet1e, Rbbp8, Rbm22, Rbm3, Rnf138, Rpl11, Rpl14-ps1, Rpl17-ps9, Rpl36, Rpl36a-ps2, Rpl7, Rps12,
Rps12-ps4, Rps14, Rps15, Rps16-ps2, Rps2, Rps6-ps4, Rxra, Ryr2, S100a6, Sash3, Sdc1, Selenoh, Selenow, Senp6, Septin6, Sf3b4, Ski, Slc16a6, Slc35a4, Smarcd1, Socs6, Spata2, Supt3, Tgfbr2, Themis2,
Tm2d2, Tmem98, Tmprss4, Tor1aip1, Tpm3, Tram1, Trim36, Tshz1, Tuba1b, Tuba4a, Tubb4b, Tubb5, Txnrd1, Ubb, Ubxn8, Usf2, Usp1, Usp6nl, Vim, Wac, Zbtb18, Zfp282, Zfp362, Zfp395, Zfp746
